Organism: Homo sapiens
Source: Harmonizome dataset LINCS L1000 CMAP Signatures of Differentially Expressed Genes for Small Molecules
Set type: small molecule perturbation
Association: gene-small molecule associations by differential expression of gene following small molecule perturbation
Measurement: gene expression by L1000 assay

Increased expression (85):
- FMOD (fibromodulin)
- NR4A2 (nuclear receptor subfamily 4 group A member 2)
- FOSB (FosB proto-oncogene, AP-1 transcription factor subunit)
- 1060P11.3
- HMGCS1 (3-hydroxy-3-methylglutaryl-CoA synthase 1)
- CSRP2 (cysteine and glycine rich protein 2)
- HERPUD1 (homocysteine inducible ER protein with ubiquitin like domain 1)
- DNAJB1 (DnaJ heat shock protein family (Hsp40) member B1)
- OSER1 (oxidative stress responsive serine rich 1)
- AXL (AXL receptor tyrosine kinase)
- H2BC7 (H2B clustered histone 7)
- H2BC4 (H2B clustered histone 4)
- LEF1 (lymphoid enhancer binding factor 1)
- HSPA2 (heat shock protein family A (Hsp70) member 2)
- TSC22D1 (TSC22 domain family member 1)
- RGS16 (regulator of G protein signaling 16)
- GADD45B (growth arrest and DNA damage inducible beta)
- MAFF (MAF bZIP transcription factor F)
- SPRY1 (sprouty RTK signaling antagonist 1)
- PRAME (PRAME nuclear receptor transcriptional regulator)
- PAFAH1B1 (platelet activating factor acetylhydrolase 1b regulatory subunit 1)
- H2BC12 (H2B clustered histone 12)
- NET1 (neuroepithelial cell transforming 1)
- BAG3 (BAG cochaperone 3)
- PELI2 (pellino E3 ubiquitin protein ligase family member 2)
- CDKN1A (cyclin dependent kinase inhibitor 1A)
- JUNB (JunB proto-oncogene, AP-1 transcription factor subunit)
- CCNL1 (cyclin L1)
- H2BC9 (H2B clustered histone 9)
- CSNK1A1 (casein kinase 1 alpha 1)
- DDIT3 (DNA damage inducible transcript 3)
- LDLR (low density lipoprotein receptor)
- SCGB2A1 (secretoglobin family 2A member 1)
- DUSP1 (dual specificity phosphatase 1)
- ADM (adrenomedullin)
- CCN1 (cellular communication network factor 1)
- ZFP36L1 (ZFP36 like 1 zinc finger CCCH-type)
- HSPH1 (heat shock protein family H (Hsp110) member 1)
- SCG2 (secretogranin II)
- BTG2 (BTG anti-proliferation factor 2)
- FOXO4 (forkhead box O4)
- JUN (Jun proto-oncogene, AP-1 transcription factor subunit)
- SERPINH1 (serpin family H member 1)
- MEG3 (maternally expressed 3)
- TWIST1 (twist family bHLH transcription factor 1)
- RAI2 (retinoic acid induced 2)
- RGS2 (regulator of G protein signaling 2)
- IER2 (immediate early response 2)
- FOSL1 (FOS like 1, AP-1 transcription factor subunit)
- HES1 (hes family bHLH transcription factor 1)
- PLCB4 (phospholipase C beta 4)
- ELF3 (E74 like ETS transcription factor 3)
- DEPP1 (DEPP autophagy regulator 1)
- H2AC8 (H2A clustered histone 8)
- ATF3 (activating transcription factor 3)
- ARC (activity regulated cytoskeleton associated protein)
- H2BC12L (H2B clustered histone 12 like)
- STAR (steroidogenic acute regulatory protein)
- DDIT4 (DNA damage inducible transcript 4)
- HSPA1A (heat shock protein family A (Hsp70) member 1A)
- MT1X (metallothionein 1X)
- IER5 (immediate early response 5)
- FZD7 (frizzled class receptor 7)
- H2BC8 (H2B clustered histone 8)
- TMEM176B (transmembrane protein 176B)
- H2BC6 (H2B clustered histone 6)
- EGR1 (early growth response 1)
- PPP1R15A (protein phosphatase 1 regulatory subunit 15A)
- IFRD1 (interferon related developmental regulator 1)
- CRABP1 (cellular retinoic acid binding protein 1)
- JMJD6 (jumonji domain containing 6, arginine demethylase and lysine hydroxylase)
- SLC2A3 (solute carrier family 2 member 3)
- ZFP36 (ZFP36 zinc finger CCCH-type)
- H1-2 (H1.2 linker histone, cluster member)
- CD55 (CD55 molecule (Cromer blood group))
- H3C10 (H3 clustered histone 10)
- KLK5 (kallikrein related peptidase 5)
- NT5E (5'-nucleotidase ecto)
- NR4A1 (nuclear receptor subfamily 4 group A member 1)
- HSPA6 (heat shock protein family A (Hsp70) member 6)
- FOS (Fos proto-oncogene, AP-1 transcription factor subunit)
- BGN (biglycan)
- KLK10 (kallikrein related peptidase 10)
- KLF4 (KLF transcription factor 4)
- H2BC5 (H2B clustered histone 5)

Decreased expression (30):
- AGT (angiotensinogen)
- ATF5 (activating transcription factor 5)
- BUB3 (BUB3 mitotic checkpoint protein)
- C6orf62 (chromosome 6 open reading frame 62)
- CAV2 (caveolin 2)
- CDCA4 (cell division cycle associated 4)
- COX11 (cytochrome c oxidase copper chaperone COX11)
- DCPH1 (damage control phosphatase 1)
- DHCR24 (24-dehydrocholesterol reductase)
- GJA1 (gap junction protein alpha 1)
- IFITM1 (interferon induced transmembrane protein 1)
- IRS1 (insulin receptor substrate 1)
- JAG1 (jagged canonical Notch ligand 1)
- LBR (lamin B receptor)
- MAGED1 (MAGE family member D1)
- MARCKS (myristoylated alanine rich protein kinase C substrate)
- MARCKSL1 (MARCKS like 1)
- MRTFB (myocardin related transcription factor B)
- NPY1R (neuropeptide Y receptor Y1)
- POSTN (periostin)
- PTP4A2 (protein tyrosine phosphatase 4A2)
- QDPR (quinoid dihydropteridine reductase)
- RBBP4 (RB binding protein 4, chromatin remodeling factor)
- ST3GAL5 (ST3 beta-galactoside alpha-2,3-sialyltransferase 5)
- STEAP1 (STEAP family member 1)
- SUB1 (SUB1 regulator of transcription)
- TFF1 (trefoil factor 1)
- TGFBR2 (transforming growth factor beta receptor 2)
- TM9SF2 (transmembrane 9 superfamily member 2)
- USP22 (ubiquitin specific peptidase 22)

Set: BRD-K07303502_Arachidonyl trifluoro-methyl ketone_HEPG2_6.0_h_80.0_um
